Gene set: SKP2
Species: Homo sapiens
Database: Harmonizome dataset CM4AI KOLF21J CRISPRi Gene Perturbation Atlas
Description: S-phase kinase-associated protein 2, E3 ubiquitin protein ligase. This gene encodes a member of the F-box protein family which is characterized by an approximately 40 amino acid motif, the F-box. The F-box proteins constitute one of the four subunits of ubiquitin protein ligase complex called SCFs (SKP1-cullin-F-box), which function in phosphorylation-dependent ubiquitination. The F-box proteins are divided into 3 classes: Fbws containing WD-40 domains, Fbls containing leucine-rich repeats, and Fbxs containing either different protein-protein interaction modules or no recognizable motifs. The protein encoded by this gene belongs to the Fbls class; in addition to an F-box, this protein contains 10 tandem leucine-rich repeats. This protein is an essential element of the cyclin A-CDK2 S-phase kinase. It specifically recognizes phosphorylated cyclin-dependent kinase inhibitor 1B (CDKN1B, also referred to as p27 or KIP1) predominantly in S phase and interacts with S-phase kinase-associated protein 1 (SKP1 or p19). In addition, this gene is established as a protooncogene causally involved in the pathogenesis of lymphomas. Alternative splicing of this gene generates three transcript variants encoding different isoforms. [provided by RefSeq, Jul 2011] (NCBI Entrez Gene Database, 6502)
Set type: gene perturbation
Association: gene-gene perturbation associations by differential expression of gene A following perturbation of gene B
Measurement: gene expression by RNA-seq

Increased expression (228):
TRHR, LEF1, CFAP65, IYD, LRRC19, SERPINA11, GREM1, VN1R1, LMOD2, PCDHGA7, TNFSF15, C6orf163, ARR3, SSTR1, TM4SF1, CLEC4G, PKP1, PRG2, TEX53, SHCBP1L, RHOXF2, LOC114841035, VAX2, NUDT18, MSX1,
GZMM, TNFSF9, ANGPT4, FUCA2, ZNF98, TXNDC8, NTRK1, VCX2, GJA3, TMPRSS11F, PI16, TMPRSS11A, LRRD1, ABCC6, TRIM15, TRIM10, SLC30A3, KHDC3L, GPR21, FLI1, C11orf87, SFTPB, C1orf141, LGI1, S100A9,
ASB10, PAX9, MILR1, GPR151, PGBDF, DDN, OR10A2, KATNAL2, CCL5, MTTP, MBD3L3, RAPGEFL1, SAXO6, NFILZ, CPHXL2, HTD2, MRM2, MT3, KY, AVPR1A, AHCYL2, PNLIPRP3, GARIN4, STPG3, CFAP276,
FAM90A12, CIROZ, TEKTL1, SPATA31H1, ZC3H11C, AGA-DT, GREP1, RHEX, MUCL3, ZG16, GRID2, SLC12A3, OR2L2, MYH13, C1orf162, C10orf67, LDHAL6B, TUBA3D, OASL, GRXCR1, LIN28B, BLNK, ASIC3, SAG, ASB4,
DOK7, MYL10, UGT2B4, SLC22A8, FAM107A, CCDC42, ASZ1, CYP26C1, PRND, MR1, EDN3, CSTA, OR9A2, CLRN1, PCP2, CAMK2B, WFDC1, CLEC4M, AKR1B15, PALMD, EBF2, ANKRD62, PLA2G4E, DYTN, HS3ST6,
CABP5, APOH, PCDHGB5, PCDHGB2, TFAP2B, MAMLD1, ALDH3B2, HSD17B2, C1orf105, KLHL18, FOXF2, GPR150, GPR149, ADAM17, LRRN4, C22orf31, ZPBP, CSF1R, PSG9, BCL2L15, BCL2A1, KCNN4, C8orf89, SIRPG, ZC3H12D,
PIP, SMIM14, C7orf33, ADGRD1, FOXN1, CHRM4, RTP3, ANXA1, HES2, NR2F2, RNF224, TENM3, ZC2HC1B, BTBD16, GPBAR1, MLC1, APOL3, TMPRSS13, PMS1, NUTM2A, ABCA10, CREM, DIO1, CLEC2B, AGR2,
ABCD2, LIMS3, BMP5, ICAM5, NPR3, ITGB1BP2, C5AR2, MSLN, LAMA4, ZNF451, GPR20, STC1, KPNA3, GCFC2, USO1, ERCC1, RNF19A, CNIH4, LEP, LRRC47, TUBB3, ADGRF5, RASAL2, EEF2, ANKH,
GDAP1L1, SPRY3, MYBPC2, CNTN1, CELF1, SMO, PRSS50, RNFT2, DDX25, LRRC9, TUBGCP3, ZMAT4, SLC16A10, PRDX6, RRAS2, GRIA4, FBXO32, EMP2, VCAN, FTCD, TSPOAP1, CNTNAP1, PWWP3A, PRR13, HECW2,
TM6SF1, FAM76B, PBX1

Decreased expression (114):
SKP2, POU5F2, RPL19, SPICP3, TM2D2, RAD51D, GANC, CLDN1, IGFBP5, SYCP3, TMEM107, PDE6D, AP4S1, DYNLL1, IGDCC4, GRIK4, METTL25B, YWHAG, NPIPA5, GAREM1, ZNF404, NR6A1, SF3B2, CPOX, GDNF,
PRSS36, PAX7, SLC23A1, LMNTD1, OR2B6, SPHK1, P4HB, GLUD2, SPINK1, H2BC3, SMIM36, GGTA1, OPRM1, MUSTN1, RASD1, TSPAN8, ARMC12, ARHGAP15, CD48, IRF8, ITK, PIGW, CARD18, IGFL4, TENT5D,
ACSM1, CDC20B, FIBIN, EPO, GABRQ, CLEC4A, IFITM10, QRFP, LAMB3, DCST1, TOM1L2, SMIM17, NPPA, ACOX2, SLITRK5, C9orf85, C6orf136, KDSR, TLK1, FGFR4, EOGT, ANKRD54, ANP32A, CCSER2, A2ML1,
EIF4B, NUCKS1, TMEM35A, PHF10, RNASEL, ARHGEF7, TMEM254, SYT12, PDK3, LRR1, RAB4A, NTNG2, PUS3, MTG1, TAB3, NMRAL1, PRRC2C, STXBP2, TWF2, SSBP4, TROAP, TLE1, SCN3B, COMMD5, CA1,
EGFL8, ANG, SNIP1, CKS1B, CEBPZOS, RAB9A, RHOBTB2, TRIM47, PPIL6, TCHP, CLPSL2, SIGMAR1, ZNF510, CHD7
